# Panobinostat_A-427

Organism: Homo sapiens
Source: Harmonizome dataset Tahoe Therapeutics Tahoe 100M Perturbation Atlas
Set type: drug perturbation
Association: gene-drug perturbation associations by differential expression of gene following drug perturbation
Measurement: gene expression by RNA-seq

Panobinostat perturbation in A-427 cell line (Tahoe Therapeutics)

Increased expression (100):
- SLC2A3 (solute carrier family 2 member 3)
- UAP1 (UDP-N-acetylglucosamine pyrophosphorylase 1)
- TRIO (trio Rho guanine nucleotide exchange factor)
- EZR (ezrin)
- MGAT4C (MGAT4 family member C)
- MYO10 (myosin X)
- TPM3 (tropomyosin 3)
- MYH9 (myosin heavy chain 9)
- TGM2 (transglutaminase 2)
- EEF2 (eukaryotic translation elongation factor 2)
- RPL3 (ribosomal protein L3)
- NALF1 (NALCN channel auxiliary factor 1)
- PABPC1 (poly(A) binding protein cytoplasmic 1)
- CCND2 (cyclin D2)
- PEG10 (paternally expressed 10)
- AUTS2 (activator of transcription and developmental regulator AUTS2)
- SPAG9 (sperm associated antigen 9)
- DYNC1H1 (dynein cytoplasmic 1 heavy chain 1)
- TSPAN5 (tetraspanin 5)
- H1-0 (H1.0 linker histone)
- ZSWIM6 (zinc finger SWIM-type containing 6)
- DNAJC1 (DnaJ heat shock protein family (Hsp40) member C1)
- WWTR1 (WW domain containing transcription regulator 1)
- TIAM1 (TIAM Rac1 associated GEF 1)
- NUMA1 (nuclear mitotic apparatus protein 1)
- PPM1L (protein phosphatase, Mg2+/Mn2+ dependent 1L)
- NONO (non-POU domain containing octamer binding)
- ALCAM (activated leukocyte cell adhesion molecule)
- WWC1 (WW and C2 domain containing 1)
- ITGA6 (integrin subunit alpha 6)
- FMNL2 (formin like 2)
- ITGA2 (integrin subunit alpha 2)
- SDK1 (sidekick cell adhesion molecule 1)
- CACNA1C (calcium voltage-gated channel subunit alpha1 C)
- SERPINB2 (serpin family B member 2)
- EPB41L2 (erythrocyte membrane protein band 4.1 like 2)
- EDA (ectodysplasin A)
- CLIC4 (CLIC family member 4)
- DOCK4 (dedicator of cytokinesis 4)
- JARID2 (jumonji and AT-rich interaction domain containing 2)
- FBXL7 (F-box and leucine rich repeat protein 7)
- CDH4 (cadherin 4)
- TMEM108 (transmembrane protein 108)
- ANXA1 (annexin A1)
- ROBO1 (roundabout guidance receptor 1)
- RRM2 (ribonucleotide reductase regulatory subunit M2)
- HLTF (helicase like transcription factor)
- AKAP13 (A-kinase anchoring protein 13)
- GOLIM4 (golgi integral membrane protein 4)
- PTPRM (protein tyrosine phosphatase receptor type M)
- LRBA (LPS responsive beige-like anchor protein)
- ARHGAP26 (Rho GTPase activating protein 26)
- CRIM1 (cysteine rich transmembrane BMP regulator 1)
- NOLC1 (nucleolar and coiled-body phosphoprotein 1)
- PLEC (plectin)
- KLHL29 (kelch like family member 29)
- MCTP1 (multiple C2 and transmembrane domain containing 1)
- OSBPL6 (oxysterol binding protein like 6)
- PLCXD2 (phosphatidylinositol specific phospholipase C X domain containing 2)
- MED12L (mediator complex subunit 12L)
- EPS8 (EGFR pathway substrate 8, signaling adaptor)
- SPTBN1 (spectrin beta, non-erythrocytic 1)
- ARL15 (ARF like GTPase 15)
- TANC2 (tetratricopeptide repeat, ankyrin repeat and coiled-coil containing 2)
- KIF5C (kinesin family member 5C)
- MLLT3 (MLLT3 super elongation complex subunit)
- SPTAN1 (spectrin alpha, non-erythrocytic 1)
- POLR2B (RNA polymerase II subunit B)
- HELZ (helicase with zinc finger)
- FLNB (filamin B)
- GLS2 (glutaminase 2)
- STARD4 (StAR related lipid transfer domain containing 4)
- ITPR2 (inositol 1,4,5-trisphosphate receptor type 2)
- CALCOCO2 (calcium binding and coiled-coil domain 2)
- KALRN (kalirin RhoGEF kinase)
- CAVIN1 (caveolae associated protein 1)
- JPT1 (Jupiter microtubule associated homolog 1)
- MSN (moesin)
- AAK1 (AP2 associated kinase 1)
- ETV5 (ETS variant transcription factor 5)
- H1-4 (H1.4 linker histone, cluster member)
- LAMA1 (laminin subunit alpha 1)
- YWHAG (tyrosine 3-monooxygenase/tryptophan 5-monooxygenase activation protein gamma)
- SH3RF2 (SH3 domain containing ring finger 2)
- FGD4 (FYVE, RhoGEF and PH domain containing 4)
- PSMD2 (proteasome 26S subunit ubiquitin receptor, non-ATPase 2)
- MAST4 (microtubule associated serine/threonine kinase family member 4)
- NOS1AP (nitric oxide synthase 1 adaptor protein)
- CS (citrate synthase)
- LTBP1 (latent transforming growth factor beta binding protein 1)
- CCDC88A (coiled-coil and HOOK domain protein 88A)
- NCAM2 (neural cell adhesion molecule 2)
- FHIP1A (FHF complex subunit HOOK interacting protein 1A)
- TMEM131L (transmembrane 131 like)
- SSBP2 (single stranded DNA binding protein 2)
- PRIM2 (DNA primase subunit 2)
- SSH2 (slingshot protein phosphatase 2)
- APLP2 (amyloid beta precursor like protein 2)
- SFTPA2 (surfactant protein A2)
- DLGAP2 (DLG associated protein 2)

Decreased expression (100):
VIM, SEMA3A, NLGN1, PDE4D, MMP12, GAPDH, TMSB10, ROBO2, PCDH7, HMGA2, YAP1, CELF2, LRRTM4, DCBLD2, ANKRD12, PDGFC, SCD, TAS2R14, ALDH1A1, TENM3, NAP1L1, HSP90AA1, SEMA3C, USP34, FTL,
EDARADD, CUBN, IMMP2L, ZBTB20, MYL12B, ADGRG6, ITGB1, NHSL1, EIF1, RPL35A, IFIH1, NEBL, PTMA, NR5A2, KPNB1, BCHE, TPT1, TBL1XR1, RBM39, CCND1, RAB7A, ZNF804A, MYL12A, RIMS2, HNRNPA2B1,
HERC4, ARID1B, ANKS1B, SMC4, RPL23, RPLP1, SMURF2, TMEM41B, NFAT5, ERBIN, SLC38A2, RPS6, RPS19, TBC1D5, RPS8, NUCKS1, KLF6, KRR1, JMJD1C, TMEM123, SQSTM1, BPTF, ANKRD28, LMO7, GNAS,
CNRIP1, PUM2, HDAC9, MTAP, PTPRZ1, RPL12, DLC1, GJA1, MSRB3, RPL34, PFN1, MKI67, RPS12, ERRFI1, HMGA1, PITPNC1, GARS1, BIRC6, MDM2, AREG, SLC38A1, REV3L, EIF2S2, S100A6, RPL19
